Gene set: CRCGN016_MCF10A.WT.HP_24H:O22
Species: Homo sapiens
Database: Harmonizome dataset Carcinogenome Chemical Perturbation Carcinogenicity Signatures
Description: tolazamide 100.97 um perturbation at 24 h in MCF10A.WT.HP (Carcinogenome)
Set type: small molecule perturbation
Association: gene-small molecule perturbation associations by differential expression of gene following small molecule perturbation
Measurement: gene expression by L1000 assay

Increased expression (14):
- SPAG4 (sperm associated antigen 4)
- HBB (hemoglobin subunit beta)
- DCUN1D4 (defective in cullin neddylation 1 domain containing 4)
- WIF1 (Wnt inhibitory factor 1)
- HBA1 (hemoglobin subunit alpha 1)
- COMMD8 (COMM domain containing 8)
- CADM1 (cell adhesion molecule 1)
- DMAC2L (distal membrane arm assembly component 2 like)
- ZNF26 (zinc finger protein 26)
- CALM2 (calmodulin 2)
- EIF4EBP1 (eukaryotic translation initiation factor 4E binding protein 1)
- ID2 (inhibitor of DNA binding 2)
- SSBP2 (single stranded DNA binding protein 2)
- ABHD18 (abhydrolase domain containing 18)

Decreased expression (17):
GDF15 ZDHHC6 AKR7A2 HMG20B NUP85 JMJD6 CBR3 CANT1 KRT14 ABCF3 WBP2 KCTD2 SAP30BP RHBDF2 CDH15 NAT9 RBM10
